GSDMB
Homo sapiens, Harmonizome dataset LINCS L1000 CMAP CRISPR Knockout Consensus Signatures

gasdermin B. This gene encodes a member of the gasdermin-domain containing protein family. Other gasdermin-family genes are implicated in the regulation of apoptosis in epithelial cells, and are linked to cancer. Multiple transcript variants encoding different isoforms have been found for this gene. Additional variants have been described, but they are candidates for nonsense-mediated mRNA decay (NMD) and are unlikely to be protein-coding. [provided by RefSeq, Sep 2009] (NCBI Entrez Gene Database, 55876)

Link: https://ncbi.nlm.nih.gov/gene/55876
Set type: gene perturbation
Association: gene-gene associations by differential expression of gene A following perturbation of gene B
Measurement: gene expression by L1000 assay

Increased expression (250):
IFITM1 MT1H SIRT3 MT1X MT2A MT1F BMP4 COPS7A MT1G MT1HL1 TNFSF10 MT1E FABP7 FABP5 GALNT1 PLK1 MBOAT7 KRT17 REEP5 CAMK2N1 PLBD1 CNTN1 S100A9 SPRR3 FXYD3
ID1 STOM CLCN3 AKAP7 LY96 CCK CD59 PYCARD PITX1 TPM4 NUDT4 FGFR3 PI3 PPBP S100A8 TACSTD2 CLEC2B RCAN1 ATP6V1D TGFB1 ADM HK2 VAMP8 SLC35A3 LOX
CAPZA2 PTPRZ1 SLC2A5 KRT6A GJA1 TSPAN13 CFLAR TPM2 MRTFB ID3 DCK ATP5F1C CLTB SH3YL1 ZNF395 GDI2 CSRP3 LSM5 COL5A2 MNAT1 DNAJA3 IDH1 GBP1 NCKAP1 WASHC4
MAT2B MYO1C KRT5 ARL6IP1 CSTB TXNDC9 TNNT1 PIP5K1B AKR1B10 RCN2 SPRR1B TM4SF1 WDR7 PFN2 GBP2 KLF10 IRF1 KRT18 SERPINI1 FAIM S100A10 HBD PAK1 PLEKHB1 IFITM3
PIGP SLC2A1 BANK1 PLK2 PSMD10 CREG1 WIF1 DNAJC15 B3GNT2 RALB MMP12 HINT1 CA2 IMPA2 TPI1 SELL TNNC1 RGCC NFE2L2 OPTN CHN1 CITED2 NHERF1 SERPINB1 RPL36
SLC30A1 GIMAP4 STXBP2 CYB5R4 FBXO11 SLC16A1 ANXA1 ATG5 COL11A1 SET S100A2 PPID RPS5 AK4 SAT1 GLUD2 HILPDA BLVRB EIF2S2 TIGAR ARHGEF6 KRT13 NDUFB5 GLUD1 NAB1
DDIT4 SLN SAP30 ETHE1 LUM GPX1 RPS26 APOBEC3B CYB561 SKP1 IFITM2 SLC6A8 VAPA DRC9 NXT2 ATP6V0E2 VPS35 LAGE3 SMCO4 STATH CNN2 CD74 NDFIP1 SMAGP METTL18
IL1RN KLRB1 SST ZNHIT3 TPD52 PTK2 MOSPD1 SMYD2 MPZL2 KRT10 EREG TCEA1 KRT16 MALL POLR2L RBM47 S100A7 TLK1 MDFIC DYRK1A ARG2 ARPC5 MRS2 SIK1 ATP6V1A
DCLRE1C VBP1 PDCD10 BHLHE40 BID DAXX ANXA3 MYOF FOLR1 C1QA TSPAN6 FZD5 UQCR11 CCL15 HACD2 SH3BGR PPM1H NPTXR MAN2A1 NDUFAB1 PSMD8 NQO1 CYRIA NUP37 KIF2C
SRRD LYPLA1 ATP6V1H CRYBG1 SNRPD2 AQP3 SLIRP PHLDA1 PGK1 SELENOP RSL1D1 TGIF1 EXOSC4 DHRS11 KIFAP3 NPC2 LAPTM4B ACTR3B RANBP1 MSRB2 NRAS CASP7 CHPT1 MRPL40 PTP4A1

Decreased expression (249):
HERPUD1, SPRED2, TFPI2, BCHE, DEGS1, TMSB15A, CCL19, APOD, CES1, SLIT2, ALDH1A2, SCGB1D2, BEX1, CXCL12, GNG11, CD200, JAM3, PTGIS, MGLL, PCP4, SFRP4, G0S2, AZGP1, AGR2, DYNLL1,
C7, PAN2, ADAMTS1, RTN1, THBS4, CCL21, ASRGL1, COL4A3, MICAL1, SRPX, PBX3, DCLK1, SCD5, PRUNE2, PNN, LOXL1, SPRY2, MAP7, MAOA, COL16A1, TFF1, ZBTB20, SCG5, CTBP2, HSPA1A,
UGT2B28, PSD3, GAS6, FHL1, PDZRN3, MOXD1, ARHGAP29, CDC42EP3, LONP2, ADH1B, INSM1, AEBP1, TGFBI, FBLN5, GOLGA8H, COL14A1, ZNF423, RET, CNPY3, MSN, GOLGA8A, RBPMS, REEP1, TSPYL5, RBPJ,
LDOC1, SQLE, MATN2, HSPB8, NBPF10, CD1E, PROM1, MEIS2, PCDH9, PDLIM3, RAMP1, COL6A2, COL9A2, CLGN, AOPEP, FGFR1, DIPK1A, ISLR, SMC1A, TIMP1, KANK2, CHRDL1, SHB, FILIP1L, INPP5A,
SERPINF1, MLPH, PIP, TUBA1A, ADCY1, HMGCS1, NVL, TPSAB1, LAMB1, ISL1, TNFRSF10B, ZFPM2, ABCB1, GUSB, FLNC, SCGB2A2, AKAP12, FADS1, CYP2E1, LPAR1, ANK2, SFRP1, SYNE3, TMEM176B, INHBA,
NDUFB8, EXT1, ARHGEF7, LOC283683, QPCT, SCN3A, ARHGEF40, ESR1, PTGDS, FXYD6, MMP2, IGFBP5, HSPA6, IRS1, ST18, AOX1, OGN, BTK, SPRY4, MGP, ADGRF5, MX1, KLF6, SERPINE2, KIF1A,
NID2, PON3, SGCE, THBS2, SETBP1, LTBP2, DPT, COL6A1, CBFA2T3, CPM, CUX1, MCM7, PTGS2, CHRNA3, SKIC2, CCNA2, ELN, SMTN, GSDMB, GPNMB, FGL1, PELI1, TXNIP, NCAM1, C4BPA,
PTGER4, AOC3, NBEA, PIEZO2, LAMP5, ELOVL5, CDK5RAP3, TIMP3, FMOD, STK10, NINL, SACS, IGF1, OPHN1, PLCB3, POLR2D, CLDN3, BPHL, TUBB2B, DEPTOR, COL15A1, NEAT1, SLC43A3, CYFIP2, SERPINA5,
SCGB2A1, WLS, LPXN, FNBP1, SLC3A1, MICAL3, SF3B2, ADCY9, SLIT1, DHFR, NRCAM, ENPP1, CYTH1, COMP, RPL10, APBA2, SLCO3A1, SRSF11, ZSCAN18, PON1, PCCA, PDGFA, PLAAT3, ATP2A3, CUEDC1,
PLLP, PYGB, TPP2, NEFM, GAREM1, TWIST1, ARHGEF10, TPPP3, CDKN2C, SNX1, PDZK1, CCR2, LTBP4, COLEC12, RUNX1T1, LUC7L, PAEP, LAMA4, ABHD2, SNAI2, TBL1X, PLCL1, ABAT, ADGRA2
